CRCGN010_HEPG2_24H:H24
Homo sapiens, Harmonizome dataset Carcinogenome Chemical Perturbation Carcinogenicity Signatures

etodolac 1.25 um perturbation at 24 h in HEPG2 (Carcinogenome)

Set type: small molecule perturbation
Association: gene-small molecule perturbation associations by differential expression of gene following small molecule perturbation
Measurement: gene expression by L1000 assay

Increased expression (1000):
MAMLD1, CBR1, P4HTM, OXCT1, ADRB2, E2F2, SQOR, SLC25A13, TIMP2, GSTZ1, SYNE2, LOC122526780, GNAI1, BTK, MOK, DYRK3, NR1H2, BACE2, STX1A, PARP1, MAP7, CDK6, MEST, CXCR4, CCL2,
INPP4B, LPAR2, PTPN6, ETS1, CXCL2, OMD, HDGFL3, CYCS, CASP2, LOXL1, POLR2I, TRAPPC6A, INSIG1, PRKCH, TIAM1, CRTAP, CD37, C2CD2, TRIM66, CHN1, PRSS16, ADGRE5, GLI2, ADPRH, SNAP25,
SMARCD2, HERC6, ZCWPW1, ASPA, PRRG2, MROH7, DEPDC5, PPARG, PTGS2, TRANK1, NMNAT2, SYNGR4, MCOLN1, ABCB6, SPTLC2, ADCYAP1, NOL3, PRKCE, POM121L2, PARD6B, MIS18BP1, BICC1, PRND, DFFB, DNM1,
NFATC4, HLA-DMA, IFT56, SLC6A16, EDN1, FGF16, ANKRD7, KCNV2, LRRC15, ZPBP, KERA, GPR132, KCND1, CDKN2A, NANOS3, JHY, TAF1, CAPN1, KCNC1, CHMP6, PHKA1, CSGALNACT1, POLD4, ADAMTSL4, GMIP,
CBR3, CATSPERG, COL4A1, JADE2, VGLL4, TRPM6, PLSCR2, LMTK2, NALF1, NID2, NOTCH1, TAC4, LCN2, DCUN1D4, SLC25A31, CBL, LOC105379278, OLFML1, CDK5R1, MRPS2, ADAM29, IL4R, ATXN3L, NPY4R2, ETV1,
LIPE, P4HA2, LHCGR, HS3ST3B1, CEP104, VENTX, GTF2E2, ARHGAP4, INSL4, TSSK1B, TGFB3, PIK3R3, SPINT2, IKZF1, MAGI2, SPAG7, PRDM5, ASIC3, SPATA31A3, MMP1, GMEB1, NR3C1, OR2H1, BMPR1B, LDHAL6B,
VPS50, PLP2, RAB11FIP2, ZNF132, FHIT, DDX10, SZT2, PEX11A, RCVRN, AANAT, DDX4, LCOR, CNTRL, ZKSCAN7, CHRM5, ECM2, MAGEC1, KLHL22, ODF1, ZNF215, AP4M1, MED31, SAMD9, GET1, RCBTB2,
IL12A, TLR3, COL14A1, CPLANE1, HLCS, HTATIP2, OLFML2B, PHKG2, SH3BP5, SHOX, ATP11B, TEX10, SLC17A3, COQ8B, BSCL2, PAPOLB, TANC2, FMO1, OR1D4, GOLGA6B, BMP10, RBMXL2, BRDT, KIT, LYRM1,
ACBD4, GFPT2, ZNF672, CRISP2, FGF7, MAGIX, HOOK2, BMP15, CDK9, TBCEL, MS4A5, HTR3A, ATP2A3, ANKRD37, TMEM223, LOC107985101, PRKX, FOXN1, FCRLB, ST7L, TPK1, KANSL1L, GNAT3, TRH, BPY2B,
SOX21, ZNF675, COL10A1, PTPRN, RAB36, GLT8D2, PDE6B, KRTAP2-3, IL13, CHRM2, TRHR, KCNK1, ELMO1, UBQLN3, FOXE3, GABRG3, SLC25A2, SIRT6, PARP16, IL24, GPR68, SLC2A11, DNAH17, FOXD3, GPR3,
PPEF2, TEF, CYLC2, ADAM20, SNAPC1, HNF1B, OR1A2, EPHB6, CYTH1, HOXB8, CASS4, C2CD5, CCKAR, TCP11, DCLK1, GHRHR, HSD17B14, CDH20, PLA2R1, TNMD, ADAM30, ACSBG2, GPR75, TNFSF8, CCNK,
CFAP46, GRIK3, CPZ, F13A1, MEPCE, CGRRF1, OR5I1, NPHP1, AEBP1, F8, CNTN6, ZNF165, MAPK8, ZC2HC1C, AGTR1, OR1G1, AMHR2, GFM1, PLXDC1, ERV3-1-ZNF117, IL6, ASB1, LIMD2, PDHA2, RFX3,
BCL7B, CILP, TSBP1, PARP12, SP140, CHD6, PTTG2, ADAM21, KCNJ6, CALCR, SLC22A4, MDM4, RPL39L, ANKRD34C, NTM, MUC1, TEP1, PPP4R3A, MYH15, KIF24, IGF1, HHAT, TRIM6-TRIM34, PER3, KDM6B,
AGBL2, FOXH1, SLFN12, NFATC1, DRD5, SSX1, GHR, C2CD2L, GJA3, SLC13A4, IFNA5, CYP26A1, TSNAXIP1, RAB4B, PAX8, ZNF280D, TLX3, IDUA, SH3GL2, KISS1, GATA3, SLC46A3, OR2F2, SORBS3, BCL7A,
RHEX, EHMT1, CNOT4, ACRV1, COL11A1, AGBL3, ZBTB6, ZNF609, SLC9A3, GNG13, MAGEL2, SLC22A13, SCRT1, CAVIN3, ADIPOQ, SPATA6L, SPATA17, BTN1A1, MTM1, SNTG2, SLC28A3, SHCBP1L, SMG1, ABL2, TTC21B,
FAM135A, CRKL, CFAP69, PLIN1, ARHGAP24, RASAL1, IL5, MRLN, TET3, DNM1L, ZNF154, ZBTB7C, OR1A1, ALPL, AQP6, GABRR1, SLC22A2, H4C7, RASA4, GRWD1, SLC4A5, EMC10, KCNH4, KCNJ9, TAS2R13,
AFF3, CELA3B, RASA4B, IZUMO4, KCNA10, DDX6, SCN3B, BEST2, SCUBE2, GPX7, MAGEB1, DAZL, RBMY1J, NHLH1, PHTF1, ACR, CCT6B, EPB41L4A, CTSO, SPMAP2, CETN1, EVC, ZBTB44, TEX12, PCDHGA9,
LNPEP, RASIP1, DACT1, OXSR1, IRGC, FCHO1, SRY, RRS1, TEC, PRKAG2, XPC, SPON1, CDC42EP4, ANTXR1, SNAI1, CCDC177, QPCTL, BUD23, ACTL7B, ZNF440, GABRA1, THG1L, ZNF506, RWDD2B, MORC1,
CHRND, SYTL2, IRAK3, COL13A1, OR1E1, BAZ2B, RRH, SSTR4, CDY1, CPA4, ARMCX2, GABRA3, GABRQ, EPHA3, TRIM68, EPB41, UNC5C, TNP1, PLCD1, CETP, OR10H3, SLC15A2, SLC7A4, IRF5, MCUR1,
AKAP10, PRAF2, RAP1GAP, SOX2, CNTNAP1, GPR45, SPINT4, ADM2, ZFP91, SLC25A46, DNAJC15, MCTP2, HAVCR1, ADAMTS20, SPTBN5, BSN, PCDHGA5, ESM1, KCNAB1, FAM153A, BRWD1, OSBPL7, PILRB, ZNF180, EFHC2,
HTR1B, OXCT2, EDNRA, CTAGE1, PSORS1C1, TRPC7, NFKB2, LRRC23, PLEKHA2, RNF32, GLB1L, ACOXL, TRAPPC14, KDM4D, PRR14L, SLC49A3, AIRE, MAGEB3, CFAP298, RELB, PRSS50, NRG2, FN3K, CHRNA6, CMKLR2,
CCNO, RASSF9, OR3A1, RCN3, ANP32D, EPCAM, SPIB, PGGHG, PLXDC2, TOM1L2, OCM2, MLH3, MLYCD, SEMA7A, SPAG6, UBA7, FAM53B, SLC16A5, TSGA10, CCN4, HSPA1A, EFHC1, CAPN11, IKZF3, DEPTOR,
SMPDL3B, NLRP1, HSD17B3, GP6, SIGLEC15, ZNF225, REC8, NOD1, CA6, PCDHGA10, SCN2A, CIITA, ELAVL2, OR2F1, TCEANC2, SOCS4, TULP4, DOCK10, GUCA1ANB-GUCA1A, TIGD6, PPP4R3B, DRC11, SCAF8, CELA3A, RAC2,
OR1E2, EFNA2, RUNDC3A, GALNT3, KRTAP5-3, NDNF, GSG1, IL3, UCN, SUV39H2, SLC22A5, NPBWR2, TTLL10, PDE11A, ZNF157, APH1B, SLC66A3, SPICE1, TACR1, SPAM1, SCN10A, MAP7D3, SYN1, OSBP2, ERCC4,
PTPRT, TLR6, PISD, CCN3, LGALS13, PLA2G6, PCDHGA11, SH2B2, TTBK2, CFAP44, IRAK4, MTNR1A, SSX3, NAV3, CA5B, ADAM18, KRT34, FGF23, TMEM243, BMP8B, KIF17, IL1B, DGKI, UNC5B, PDE10A,
RFPL2, CALB2, KCNA3, MYO5C, SLC12A6, TREH, COL16A1, TNFAIP2, ZNF80, PLEKHS1, HSPA1L, MTMR7, IMPG1, ANGPTL2, NFKBIB, NDST3, TAPT1, FST, ACTR3B, GDAP2, OAS2, CRYBA1, ANKMY1, SYNJ1, TYW1,
MLLT11, STAMBP, TUBA8, DAAM2, EXPH5, MFNG, COL5A3, ZNF3, PPIAL4H, RPP38, CEP41, SPATA1, SBSPON, ZBTB20, PTH2R, LOC124907090, HTR3B, EDA, OPRM1, NDOR1, NTSR1, PRH1-TAS2R14, RASA3, COMP, LIN28A,
ELOA2, SOCS3, NAP1L2, ARMCX1, MAGEA1, WARS2, LRRC32, CABP5, GPR135, ZNF226, CDC7, B3GALT5, CYSLTR1, PCDHGA8, IQSEC3, POU1F1, PHF24, TPSD1, MCPH1, SLC24A4, CHRNB3, TSSK2, TNP2, ZNF407, OR7A10,
ZNF280B, CASR, GPT, GRAP2, ADCY10, CSK, OVOL3, ARHGEF38, OAZ3, NTN1, DCAF13, ZBBX, ZNF214, SFRP4, TAS2R4, CRHR2, NSUN7, PNLIP, IFNA8, PER2, FFAR2, KRTAP1-1, CNPY3, SPO11, SYCP1,
SYMPK, CATSPERB, GJA5, KCNS3, SH2B1, OR2J3, NLRP3, ZNF442, DCAF4, PCDHGB5, ACKR4, DNAI7, NPVF, OR7A17, KLF8, GTF3C5, KANSL3, PRRG3, ATP8B3, PRRX2, NRDE2, AFF2, MLNR, CNTN1, ADRA1A,
CAMK4, GULP1, STX11, PGRMC1, VPS28, BTG4, PCDHB1, ST3GAL5, CCDC15, PRSS58, DNAAF8, HAS2, PDGFRB, GTF2IRD2B, COL4A3, INPP4A, TRPV4, LDHB, KNL1, BCO1, PF4V1, SLC17A4, PDE7B, ADIRF, LPIN1,
N4BP3, ZNF343, FOS, SLC5A2, PRKN, SSX2, DLK2, TSPY2, SIK3, ACSM3, NEUROD2, TACR3, OLR1, ADGB, CYP2F1, OLFML3, SLC12A5, IL1RAPL1, SMC4, NTSR2, MUC16, MIMS2, RPL10L, CHERP, ANAPC2,
SNX13, CUZD1, BBOF1, DYRK1B, TRIM52, RASL12, SLC22A11, EPHX2, CCDC85B, LHX3, CAMTA2, TERF1, PTER, ARL15, SOX4, NSMF, TSHB, MMP27, RECK, RGS11, FAT4, WNT5B, GCNT4, FPR1, ADAMTS9,
S1PR4, KRTAP9-9, CEP97, WNT3, ZNF780B, MC5R, CCDC87, GATA1, IL4, RPGRIP1L, SOX30, STEAP4, KCNJ3, OGFRL1, GAL3ST4, PHF14, COL8A1, CLDN14, IL10, KCNAB3, GLRA3, C5AR2, GML, RXFP3, MTMR3,
GJA9, KCNG2, CFAP43, KMT2D, ZNF674, MS4A2, OPN1SW, FAM76A, CFAP73, YIF1B, PRAMEF13, SLC35F5, SELL, CHRNB1, DYNC1I1, ZNF701, SMR3A, OBP2A, STK10, H2AP, TESPA1, MC3R, CDKL2, RFPL1, GNRH1,
THBS4, PHC1, BTNL2, PDZD7, CCDC70, DOC2A, MAP3K20, TSPO2, NPFF, ZNF480, ZNF81, ABHD14A, KIF5C, SLCO1B3, OR2B6, CLEC5A, KIAA0513, GNRHR, PRAMEF26, TKTL1, VILL, PRORP, ZNF124, BMP3, FOXC2,
NOX3, TNR, CABYR, COL6A1, PTPN21, NEO1, IL5RA, SCN1B, EMSY, RLN2, PWP2, A4GNT, ADAM22, KCNK13, GK2, TBL1Y, KRTAP1-3, GABRA6, EZH1, DOCK9, ZNF197, DLX5, MAP3K12, UGT8, DMTF1,
EMX1, TXNRD1, TEX13B, PITPNM3, COL6A3, ZNF460, MEF2B, EGFL6, GALNT14, AHDC1, HERC3, H1-1, STON1-GTF2A1L, LMO7, NME8, HTR1D, PTGDR, SETD4, DPP4, AKAP3, MYOF, NLGN4Y, CLDN7, TMEM156, DNALI1,
CTBP2, RGL4, ATP1B4, CDPF1, SIRT3, TENM4, IFIT2, CPB1, PPP1R17, HHLA1, SLC35F6, HOXD3, RIOX1, ACTL7A, SLC14A1, SNIP1, KCNE2, CCR8, CNTN5, NCR1, LAMA5, ZNF613, PLXNB1, SLC6A12, SMIM41,
RIBC2, NME5, LDOC1, ADRA1D, OR10J1, FEZF2, AQP7, KHDC1L, ELF4, ZNF507, FAM204A, FGD6, OR10H2, TSC22D1, FCAR, CENPC, MMP26, ZNF185, PPARGC1B, HID1, DHX29, ZNF141, SOCS1, TCERG1, KLRC4

Decreased expression (799):
ARID5B, ISOC1, CCNB1, TARBP1, PCNA, CAB39, TRIB3, CCDC86, TATDN2, RAI14, LDHD, COG2, LPGAT1, CLPX, GTPBP8, PECR, BNIP3L, ARFIP2, KDM3A, EIF4EBP1, IARS2, GOLT1B, CDC25B, TRAP1, MYL9,
TMEM109, CETN3, MYBL2, ZDHHC6, GFUS, UBE3C, KHDC4, FGFR4, TM9SF3, KIF14, SCAND1, TSEN2, TNIP1, ADI1, DHRS7, TLCD3A, CDKN1B, NFKBIA, ZW10, ACOT9, STUB1, TUBB6, TNFRSF21, TWF2, SLC7A5,
PGAM4, ENOPH1, MYC, CD320, NCK1, NCKAP1, CASP7, RPIA, DPH2, ZMIZ1, ARPC2, GPN3, FAM20B, FABP5, CCND3, SLC5A6, FHL2, RAB21, INTS12, CCDC92, MAPKAPK5, ADAM9, NQO2, FABP1, CIAO2B,
GNL3, RPS5, RPS6KA1, DEK, TMEM50A, PRKCD, ADO, LGMN, TIMM9, MRPS10, ZFP36, FAH, ZNF274, CHEK1, CLPP, HACD3, HEATR3, TBC1D9B, PSMD3, IGFLR1, IDH1, YEATS4, TIMM17B, UGDH, MGAT4B,
FBXL12, FOXO4, ABHD4, PHKB, ITGAE, ACSL3, DHX15, TXNDC5, PIPOX, HOXA5, KANSL1, SEC24B, LAP3, CERK, MRPL46, ITFG1, CDCA3, TXNL4B, CTTN, EXOSC8, PHOSPHO2-KLHL23, NFS1, POMGNT1, PTPN1, GFOD1,
INSIG2, SMG8, DCAF6, SNRPB, CTSH, LYPLA1, ZC3H7A, NUP62, EDEM1, A2M, RBM6, NCK2, BLMH, ALDOC, TES, CTSL, LAD1, HRAS, RABEPK, NLRP2B, DEXI, KCMF1, PLS3, TMED7, MRPL48,
SUCLG2, WDR7, DFFA, PSMA6, ELAVL1, MALT1, BRIX1, PLCB3, PCCB, SNCA, SPCS1, PSMD7, NACC2, PSMF1, MCM3, HDAC2, CYB5R3, DTYMK, TPX2, DPM1, MRPS22, PWP1, HSPE1, PSMA3, FIS1,
IER3, PRPF4, POGLUT1, PSMA5, ANXA5, INHBE, ACOT8, MTERF3, KIF2C, CD151, YARS1, HIKESHI, UBE2NL, PTGES3, ADSL, ETFA, MOB4, TLE1, NDUFAF4, CHMP4B, S100A4, WDR12, GLT8D1, TBC1D4, RAD51AP1,
NDUFA9, TFB1M, REEP5, MRPS16, GABARAPL2, GNAS, TOMM70, DBNDD1, IFRD2, CAMK2N1, TMSB4X, TRAPPC4, GALE, ABCE1, CTSC, TERT, TNNT2, UQCC1, GLRX2, RAB5IF, POLR1A, CNOT2, SMG5, CEBPB, JMJD6,
CARS2, ST13, TESK1, WDR82, SH3GLB1, PGK1, UBE2V2, MAP2K1, BDH1, TDG, STAU1, NPTN, PLOD1, MARK4, CERS6, GNA12, CD58, AGAP1, YRDC, PCBD1, PMF1-BGLAP, AIRIM, UCK2, KIZ, PLIN3,
PRKCQ, ARID4B, SNX11, FAT1, MRPS18A, HSPB1, BORA, PLOD3, NUP37, ORC6, ERC2, SKIC2, KDSR, IER5, SLC35B1, COG7, ATF5, PABPC3, RGS2, CDK1, SNRPC, CTNNBL1, NOL7, HIGD1A, H2AZ1,
PACSIN3, ITGB1BP1, SMC3, PEX19, ABT1, TBC1D8, DYNC1I2, ACTL6A, PSMC6, TMED2, VTA1, LSM1, PIEZO1, CCL20, CASC3, HSPA1B, ISCU, SULT2A1, RAB23, NDUFA7, OXA1L, TXLNA, PHB1, TIMM17A, MTCH1,
PSMB3, MORF4L1, SEC61B, DES, ATF6, ATG4B, USP6NL, RNF5, UBA3, PPIE, PLCB4, TRIOBP, GBE1, CORO1C, NTHL1, GSTO1, DUSP14, HAX1, SESN1, CLTC, CGREF1, MAPRE1, RAP1A, HSDL2, UBQLN2,
TIPIN, IFNGR1, MYDGF, S100P, NBEAL2, MYCBP2, ELOC, DNAJC9, MTDH, UAP1, BYSL, USP9X, UBE2K, MRTO4, CCDC59, POLR2E, PCDHB11, MAIP1, STOM, MMS19, PHF21A, MEX3C, GYS1, TOMM6, MREG,
GSTM2, KIF23, ELOVL2, TRIB1, IFT52, PCID2, WSB2, SATB1, EIF2B3, NOP53, HOPX, GGH, CDC73, TRIM8, CPNE1, ANAPC10, CDYL, COPS4, PTCD3, HMGCL, PGAP3, SLK, LBR, LRRC59, GINS1,
VDAC1, ITGB3BP, HYAL2, TESC, PARG, CD46, AK4, CNBP, USP39, KIFBP, RHOA, UQCRQ, CHUK, SSR1, GLOD4, LAMTOR3, ENTREP3, UBE2C, TMED9, CEP63, SQSTM1, NUP85, BLCAP, ANKRA2, MPHOSPH6,
P4HA1, PTPN11, RAB38, MYL12B, EIF4ENIF1, PALLD, LAMTOR2, SART3, VAT1, TMEM123, IDH3B, EIF1, POLE2, DUSP11, RAN, CENPM, ERLIN1, CKS1B, TAF11, DSN1, TEX2, DCTD, UBL5, CCT6A, VPS37C,
APOB, CAP1, NOP56, SOAT2, PPP2R3C, ARL8B, FBXO11, ZIC1, BCS1L, NCAN, G3BP1, PROZ, RPAP3, HADH, EMC8, MKRN2, ALDH9A1, RNF2, MRPL23, GRPEL1, HAGH, IGFBP2, ARFGEF2, RPP30, RTCA,
RAB11A, SLC39A6, HMG20B, TMCC2, GPC4, H2AZ2, CSTPP1, MRPS7, CHST7, CA5A, MLC1, YARS2, TIMM44, ATP7B, CHMP5, DDIT4, CRIPT, TMA7, SPAG4, ASXL1, PTK2, POLR2G, PACSIN1, UQCR11, ACLY,
DEF8, NIPSNAP1, CACYBP, PNO1, INPP1, STK25, GOLGA4, CD164, HAMP, TCEAL4, DPYSL2, TOX3, GUK1, AK6, HADHB, SEC24A, EIF3L, VPS4B, CCNA2, NOL8, TFRC, RANBP9, SACM1L, CKAP2, AP5S1,
NARS1, MMP24-AS1-EDEM2, PMPCA, VKORC1, UBC, ERBB2, IARS1, HNRNPF, TRAPPC3, EXOC2, BORCS8, PAAF1, EMC3, UBE2J1, NCAPH, RUSC1, AURKB, SEC13, HDLBP, MANF, MTTP, RWDD3, CNIH4, NUP54, ZNF133,
FASTKD5, NME4, IKZF5, ACTR6, PYROXD1, CDC42SE1, UBA2, CDK5RAP1, ARID3A, CIAO3, EMC2, FKBP3, CEACAM5, MRPL16, UROS, LMO2, CAPZB, CTSA, PIGF, SLC12A2, PITPNB, MACROH2A1, RAB5B, FCER1G, STX4,
BZW1, SLC2A4RG, SEC61G, PRDX4, PCDH8, RPS15A, TM9SF2, TPI1, HSD17B10, RPL23A, METTL25B, ANXA8L1, KIF5B, RNF114, RAD23B, BNIP3, ANAPC1, RNF126, RPRD1A, NXT1, PLS1, FKBP1C, MNAT1, ERH, LARS2,
YY1AP1, CALU, LPP, NEDD8, MED24, SAA4, TBC1D22A, PLIN2, GCLM, PLK1, SNRPA1, CPB2, RBX1, RHOT1, RBM39, SLC2A10, BCAT1, ANKLE2, SALL1, ATP6AP2, CDKN2D, ELMO2, POGK, DENND2A, PCM1,
SERPINA7, SNRPD3, PTTG1, COCH, LOC127933115, RNASE7, DDX41, OXTR, ATG9A, MRPL42, MAP4, NECAP2, PIGN, ABCG5, PPP1CB, RFC2, ATP9A, TXN2, MKNK2, UCHL5, SRRD, ACTA2, UTP18, AMBP, PTK7,
CRELD2, GINS2, SH3BGRL3, APOC1, IL32, YWHAB, HNRNPAB, SRPRB, CUL4A, RING1, GNG5, FLOT1, IL1RAP, HSP90B1, BATF3, ADORA2B, RHEB, FARS2, PSMA1, TPM4, SNX5, AURKA, HOMER1, GAA, CCL22,
PPM1B, MSMO1, LOC124907782, MCM6, RPS3A, PGM5, NSFL1C, UBE2D3, GOLGA3, EIF6, SAE1, FGL1, TWNK, SEC23B, PRDX1, XPOT, CD3D, DROSHA, COPZ1, SMARCE1, XRCC6, CCT5, SAP30BP, OSER1, TEAD3,
EIF2D, DNAJC24, KLK12, TXNL1, CASP3, BIRC5, MAP2K5, ANKRD46, SNRNP25, CTSB, SKIC3, B4GALT3, NEK7, TUBB2B, DDX47, SNX4, PITRM1, OGFOD1, TCEAL9, ZDHHC18, TBC1D15, EIF2B5, SNRPA, RFC5, CCT3,
HMGA2, WEE1, ATXN2, RLF, NDUFB8, PPOX, DNAJB1, SERPINC1, WIPF2, SUB1, PLSCR1, POMP, TUBB2A, F3, ECI2, FNTA, FUBP3, SRPK1, BLVRA, MRPL37, EIF2S2, AKIP1, LRPAP1, PPP1CC, GTF2F2,
CASZ1, THOC2, CENPB, HSD17B12, TICAM1, ARFGAP3, SPINK1, SDC4, HNRNPDL, DPP8, VIL1, CHEK2, NHP2, SPC25, PRPF31, MAD2L1BP, PSMD12, COPS5, NUP107, NR0B2, UTP25, SELENOW, RBPJ, TMEM45A, AKR1B10,
COPG1, SCRIB, PSME1, RPS2, NOL11, PDS5A, FRS2, METTL22, TXNDC9, CARM1, MRPL3, PAM16, B4GAT1, HINT1, TCAP, TUBG1, SLAMF1, PPIC, CALM3, TMED10, RPLP0, SLC31A1, TSPAN3, VEGFB, DENND10,
PPP1R8, FERMT1, CMTR1, CDC45, RAB13, RAD21, CBFB, GABPB1, RPL29, KDM5B, TBCE, KIF2A, ZCCHC2, WBP4, SNX3, AVPI1, PITPNC1, NUCKS1, DGKH, RARS1, DNAJC7, NKRF, GATC, BTAF1
